Gene list: Unorthodox Ar Addiction Enzalutamide GSE136129 1
Species: Homo sapiens
Database: Enrichr library RNAseq Automatic GEO Signatures Human
Study: GSE136129
Set type: genes differentially expressed between conditions of a GEO RNA-seq study

Up-regulated or higher (250):
BBS2, GNPTAB, PRKD1, TTPA, ABLIM3, NOS3, IFI27L2, MECOM, GHR, MAGEA10, LIN7A, ELOVL6, DOCK3, DTX3, DEPTOR, TUBB6, PFN2, POPDC1, DTNA, EIF4E3, FCGRT, LONRF2, SYNGR1, PCDH18, PLXDC2,
CPEB2, PLPP2, CHRDL1, MAPRE2, MAN2A1, MID1, HOXD13, SAMD4A, TPBG, SLC41A2, FGF13, CCNO, ITGB4, RGS7BP, PREX1, ZDHHC2, ARHGEF25, PTP4A3, RNF128, KCTD12, CXXC5, RAB39B, HNF4G, HES1, MATN2,
TMEM37, EOMES, CLSTN3, ANK2, CDH3, SH3BGRL, NUDT11, CRIP2, BROX, THSD7B, TRIP10, EPHA6, ZNF629, CSRNP3, ALDH1L2, MBNL2, HES7, PABPC5, RIMS3, TAPT1, CHST15, TAPBPL, CA12, SLC16A7, ROBO1,
NLRC5, PWWP3B, VIM, SEMA3F, TPPP, EPHX1, LRRN1, TSPAN7, SAGE1, PAM, PDGFRL, IRX2, PDGFC, MAN1A1, TNFAIP2, DDIT4, CT45A10, ENC1, CLYBL, DPP10, FRAS1, RNF217, FAM184A, C3orf52, EPHA7,
GNG4, CNTN3, GALNT3, LHX9, SMARCD3, LAPTM4B, NLGN1, GAS6, MAGED4, ID3, CLU, ARHGAP22, RALGPS2, PGM1, SYTL2, GYG2, RADX, TLL1, SCD5, PTPRK, VAV3, ITGBL1, ATF3, ZNF711, SLC39A11,
MST1R, B4GALNT1, MSX2, SLC1A1, SYT13, DUSP5, BAMBI, RBP5, CXXC4, MAST1, MAT1A, GALNT17, TCEA3, TMEM59L, SERTAD4, NUP43, LIX1L, TNFRSF12A, ADRA1A, PDGFD, GXYLT2, ENTPD3, ADGRD1, GLRB, EFNA3,
SUSD4, ELF5, UGT2B15, UNC5B, NPTX2, JUN, C17orf107, CYP7A1, GASK1A, AC090094.1, PTGER3, TLCD4, KIRREL1, TGFA, BTN3A2, VGLL4, ID1, TRPV3, SELENBP1, EPHA3, GALNT14, DYRK3, JAKMIP1, UBBP4, CBLN2,
MACC1, NPR3, NR2F1, SPATA18, IRX2-DT, DIO1, CERS1, DIAPH2, RP5-1187M17.10, MBOAT1, RNF150, NAP1L2, PLEKHA4, TESK2, SDC2, ATP6AP1L, TENT5A, ARHGAP20, PROS1, BACE2, SDC4, FZD7, AMIGO2, ERC2, SLC2A12,
PCDH7, ATP1B1, ANXA9, ASS1, DUSP15, RGS11, DENND2B, RAB6B, SAMD12, TEX19, FERMT2, MAB21L4, STOX2, MAGED4B, TSPAN5, KCNJ3, ADCY7, MACROD1, ADD2, AIDA, ASPH, BRSK1, SLC6A20, GJB1, UBA7,
LEF1, CDH19, FYN, CR2, LGI2, SLFN5, IFI35, WLS, LMO4, MYOZ1, ELAPOR1, ADAMTS3, RUNDC3B, ATP10D, LHX4, TRHDE, SGK2, TRPS1, HSPB8, NAP1L3, HS6ST2, HFE, NEBL, BEX1, LUZP2

Down-regulated or lower (250):
AADAT, ABCC4, AC240274.1, ACADL, ACOX2, ACSL3, ADAMTS1, ADAP2, ADGRG6, ADRB1, ADRB2, AFF3, ALDH1A1, ALDH1A3, ALPK2, AOX1, ARHGAP26, ARHGAP28, ARHGAP6, ARHGEF26, ASRGL1, ATOSA, AZGP1, AZGP1P1, BCL2L14,
BEND4, BMF, BMPR1B, BST2, C1QTNF9B, C2orf72, CA13, CAB39L, CAMK2N1, CAP2, CARD6, CCDC136, CCDC85A, CCL20, CDC14B, CDC42EP3, CDH26, CHRNA2, CHSY1, CLGN, CNTNAP2, CRYBG1, CSPG4P10, CTAG2, CTNNA2,
CXADR, CYP11A1, CYP4F8, DEGS1, DHRS7, DLX1, DNASE2B, DOCK8, DOK3, DPP4, DSC1, DSC2, DSG1, DSG2, DUSP4, EIF1AY, ELL2, ELOVL2, ELOVL5, ELOVL7, ENDOD1, FAM110B, FEV, GAPDHP1, GCNT1,
GLIPR2, GMPR, GOLGA2P10, GOLGA2P7, GPR158, GPRIN2, GREB1, GRPR, GSTA1, GUCY1A1, GULP1, H2BC14, HERC3, HES6, HLF, HMGCS2, HMGN2P46, HOXA10, HSD3B1, IDH3A, IFITM2, IGF1, IL1RAPL1, IL6R, INPP4B,
ISX, ITPRID2, JAG1, KANK1, KANSL1L, KCNH8, KCNN2, KDM5D, KLF4, KLHL1, KLK15, KLK2, KLK3, KRT19, LAMA1, LCP1, LOX, LRG1, MAF, MAGEC2, MALT1, MAOA, MAPK6, MAPK8IP2, MCCC2,
MCTP2, MDK, MEIS1, MICAL1, MMD, MME, MYBPC1, MYO1B, NAP1L1, NAV3, NBPF1, NDN, NETO1, NFIB, NKX3-1, NR3C2, OACYLP, OLFM1, OSBPL8, OTULINL, PASK, PDE10A, PDE9A, PEX10, PGC,
PHLDA1, PIGR, PLA1A, PLPP1, PMEPA1, POLE4, PPFIA2, PRAG1, PRKAA2, PRKACB, PRLR, PRUNE2, PTCRA, PTPN21, PTPRM, PXDN, RAB27A, RAB36, RANGRF, RHOU, RND3, RP1-161N10.1, RPS4Y1, RTN1, RUNX2,
SAP30, SCGB2A1, SDCBP2, SH3PXD2A, SIPA1L2, SLC10A7, SLC15A2, SLC16A3, SLC22A3, SLC30A2, SLC30A4, SLC38A4, SLC43A1, SLC44A4, SLC45A3, SLC4A4, SLFN13, SLITRK6, SLPI, SNAI2, SORD, SORD2P, SPART, SPON2, ST6GALNAC1,
STING1, STK39, STXBP5, SYT4, TBXAS1, TENM1, TFPI, THBS1, TM4SF1, TMEFF2, TMEM184A, TMEM184C, TMEM45B, TMPRSS2, TMTC1, TMTC2, TNFAIP8, TNFRSF19, TNFSF15, TNS2, TOX3, TRGC1, TRIM2, TRPM8, TTC29,
TUBA3C, TUBA3D, TUBA3E, TXLNGY, TXNIP, UAP1, UNC5A, USP9Y, VPS13A, WWTR1, ZBTB16, ZC3H12C, ZFY, ZIM2, ZNF256, ZNF385B, ZNF532, ZNF625, ZNF728, ZNF737, ZNF772, ZNF812P, ZNF814, ZNF91, ZNG1A
